Organism: Homo sapiens
Source: Harmonizome dataset Tahoe Therapeutics Tahoe 100M Perturbation Atlas
Set type: drug perturbation
Association: gene-drug perturbation associations by differential expression of gene following drug perturbation
Measurement: gene expression by RNA-seq

Increased expression (100):
- LMO7 (LIM domain 7)
- MBNL2 (muscleblind like splicing regulator 2)
- HSP90AA1 (heat shock protein 90 alpha family class A member 1)
- EEPD1 (endonuclease/exonuclease/phosphatase family domain containing 1)
- MAML2 (mastermind like transcriptional coactivator 2)
- ANXA1 (annexin A1)
- PTPRK (protein tyrosine phosphatase receptor type K)
- AGAP1 (ArfGAP with GTPase domain, ankyrin repeat and PH domain 1)
- FGFR2 (fibroblast growth factor receptor 2)
- ZSWIM6 (zinc finger SWIM-type containing 6)
- FNDC3B (fibronectin type III domain containing 3B)
- MBNL1 (muscleblind like splicing regulator 1)
- KLF5 (KLF transcription factor 5)
- GDA (guanine deaminase)
- AKAP13 (A-kinase anchoring protein 13)
- SIK3 (SIK family kinase 3)
- ERRFI1 (ERBB receptor feedback inhibitor 1)
- COBL (cordon-bleu WH2 repeat protein)
- KLHL29 (kelch like family member 29)
- LCN2 (lipocalin 2)
- SYNE2 (spectrin repeat containing nuclear envelope protein 2)
- ATXN1 (ataxin 1)
- APLP2 (amyloid beta precursor like protein 2)
- PPP1R15A (protein phosphatase 1 regulatory subunit 15A)
- MACC1 (MET transcriptional regulator MACC1)
- PCSK5 (proprotein convertase subtilisin/kexin type 5)
- ITGA6 (integrin subunit alpha 6)
- CDK6 (cyclin dependent kinase 6)
- VMP1 (vacuole membrane protein 1)
- EZR (ezrin)
- ENO1 (enolase 1)
- SLC38A2 (solute carrier family 38 member 2)
- FNIP1 (folliculin interacting protein 1)
- IMMP2L (inner mitochondrial membrane peptidase subunit 2)
- SPTBN1 (spectrin beta, non-erythrocytic 1)
- NEDD4L (NEDD4 like E3 ubiquitin protein ligase)
- FRMD5 (FERM domain containing 5)
- ARHGAP32 (Rho GTPase activating protein 32)
- EXT1 (exostosin glycosyltransferase 1)
- IGF2BP2 (insulin like growth factor 2 mRNA binding protein 2)
- EMP1 (epithelial membrane protein 1)
- TBL1XR1 (TBL1X/Y related 1)
- AREG (amphiregulin)
- DSPP (dentin sialophosphoprotein)
- HSP90AB1 (heat shock protein 90 alpha family class B member 1)
- ZCCHC7 (zinc finger CCHC-type containing 7)
- VEGFA (vascular endothelial growth factor A)
- RUNX1 (RUNX family transcription factor 1)
- RASEF (RAS and EF-hand domain containing)
- RPS6 (ribosomal protein S6)
- GULP1 (GULP PTB domain containing engulfment adaptor 1)
- ESYT2 (extended synaptotagmin 2)
- NCEH1 (neutral cholesterol ester hydrolase 1)
- GCLC (glutamate-cysteine ligase catalytic subunit)
- PDLIM5 (PDZ and LIM domain 5)
- MYO1E (myosin IE)
- TJP1 (tight junction protein 1)
- SET (SET nuclear proto-oncogene)
- DOCK5 (dedicator of cytokinesis 5)
- INTS6 (integrator complex subunit 6)
- TNFRSF21 (TNF receptor superfamily member 21)
- ASPH (aspartate beta-hydroxylase)
- AHR (aryl hydrocarbon receptor)
- EFNA5 (ephrin A5)
- HSPA9 (heat shock protein family A (Hsp70) member 9)
- HDAC9 (histone deacetylase 9)
- CDK13 (cyclin dependent kinase 13)
- NEDD9 (neural precursor cell expressed, developmentally down-regulated 9)
- EPS8 (EGFR pathway substrate 8, signaling adaptor)
- SEC31A (SEC31 homolog A, COPII component)
- MGAT5 (alpha-1,6-mannosylglycoprotein 6-beta-N-acetylglucosaminyltransferase)
- GMDS (GDP-mannose 4,6-dehydratase)
- HKDC1 (hexokinase domain containing 1)
- LURAP1L (leucine rich adaptor protein 1 like)
- NUPR1 (nuclear protein 1, transcriptional regulator)
- GOLGB1 (golgin B1)
- FTH1 (ferritin heavy chain 1)
- DST (dystonin)
- CATSPERB (catsper channel auxiliary subunit beta)
- DIAPH2 (diaphanous related formin 2)
- CRIM1 (cysteine rich transmembrane BMP regulator 1)
- MYOF (myoferlin)
- LPP (LIM domain containing preferred translocation partner in lipoma)
- ARHGAP29 (Rho GTPase activating protein 29)
- SLTM (SAFB like transcription modulator)
- BACE2 (beta-secretase 2)
- ANKRD11 (ankyrin repeat domain 11)
- POF1B (POF1B actin binding protein)
- BAIAP2L1 (BAR/IMD domain containing adaptor protein 2 like 1)
- SNX9 (sorting nexin 9)
- LDLRAD4 (low density lipoprotein receptor class A domain containing 4)
- MTUS1 (microtubule associated scaffold protein 1)
- RPS8 (ribosomal protein S8)
- RFX2 (regulatory factor X2)
- TEAD1 (TEA domain transcription factor 1)
- AGR3 (anterior gradient 3, protein disulphide isomerase family member)
- GRB10 (growth factor receptor bound protein 10)
- MCU (mitochondrial calcium uniporter)
- FTL (ferritin light chain)
- SLCO1B3-SLCO1B7 (SLCO1B3-SLCO1B7 readthrough)

Decreased expression (100):
HSPA5, CEACAM5, NPSR1, CEMIP, CEACAM6, HSP90B1, HSD17B12, SCD, S100A6, KRT18, TMSB10, H1-0, KRT8, LOC112694756, PRSS3, GPRC5A, INSIG1, ACSS2, ARL6IP1, FDFT1, RRBP1, S100A10, ACACA, ITGB4, ACTN4,
MUC17, ST14, HLA-C, ACSL3, GPX2, TPT1, JUP, PDIA4, TRIM31, CD55, FLNB, GAPDH, ELF3, CEACAM1, ANXA2, AVL9, KRT19, CTNNB1, FASN, KRT17, EPCAM, TAX1BP1, NECTIN2, TUBB4B, MSMO1,
TMPRSS4, HLA-E, RNF43, KLK10, TNFRSF10B, ACSL4, ALDOC, ACTG1, GNAS, LPIN1, SEMA4B, TNRC18, ASNS, TMEM45B, ABHD17C, KDM3A, HYOU1, ZFP36L2, SLC6A14, SLC25A36, CALR, LAMB3, PRRC2C, GSTP1, B4GALT5,
KLF3, MUC1, HMGCS1, CLINT1, ARF1, PPARG, MYL12B, PRRC2B, HMGCR, SMC4, NPC1, ACSL1, IDI1, HLA-B, STARD4, RPS24, CEP95, TMBIM1, BHLHE40, FDPS, CTSE, FGFBP1, TC2N, SHB, CD46

Gene list: MK-8353_KATO III
MK-8353 perturbation in KATO III cell line (Tahoe Therapeutics)
